Organism: Homo sapiens
Source: DSigDB
Evidence: expression signature from Connectivity Map microarrays

Down in PC3 cells (2):
- NPM3 (nucleophosmin/nucleoplasmin 3)
- COPA (coat protein complex I subunit alpha)

Compound: denatonium benzoate
